Organism: Homo sapiens
Source: Harmonizome dataset Tahoe Therapeutics Tahoe 100M Perturbation Atlas
Set type: drug perturbation
Association: gene-drug perturbation associations by differential expression of gene following drug perturbation
Measurement: gene expression by RNA-seq

Increased expression (100):
FAT1, HSP90AA1, AHNAK, ENO1, MCL1, POTEF, ACTG1, MYH9, HSPA8, RPL3, APLP2, INTS6, ITGA2, DNAJC5, EIF4G2, ERRFI1, BZW1, MACF1, SPTAN1, DIAPH1, HOMER1, EGFR, TPM3, FOS, PHLDA1,
WWOX, SFPQ, EGR1, PPP1R15A, AKAP12, EEF1A1, DSPP, PCBP2, FLNA, KRT8, ASPH, SLC2A1, ZC3HAV1, PKM, ITGA3, PLEC, EIF3A, MYL6, SEPTIN9, IPO7, SPTBN1, CRIM1, EIF5AL1, DOCK5, YAP1,
DCBLD2, RRM2, HSP90AB1, PDLIM5, ZSWIM6, VCL, STAT1, KRT18, MYO6, ITGA6, RIPK1, CEMIP2, RPL4, LRRC23, VEGFA, DST, PALD1, SLC12A2, LOC102724023, PIK3R3, AEBP2, RABGAP1L, TGFB1, EIF4G1, SMC1A,
GPC5, HIVEP2, ITGB1, PCDH7, SMAD3, FAM120A, DNAJB1, SKI, HNRNPU, EEF2, SYNE2, SLCO1B3-SLCO1B7, DOCK1, PMEPA1, TMX1, ITPR3, NIBAN2, HELLS, ATAD2, CTNNB1, APP, RNF213, MAP4K4, JUN, ITPRID2

Decreased expression (100):
GAPDH, HSPA5, HSP90B1, P4HB, FTL, TPT1, GOLGA4, RPS6, ERO1A, LOC112694756, ARL6IP1, CANX, EIF1, RPL35A, TMSB10, DSCAM, RBPJ, TTC3, ASNS, HDLBP, WSB1, RPL34, PABPC1, PIK3C2A, SLC7A11,
NDRG1, RAB1A, PNISR, LMAN1, NF1, GFPT1, PRKRIP1, ANKHD1, RBM39, SEC31A, WDR45B, OGA, TNKS, MORF4L2, AKAP9, CNOT2, ACBD3, TMTC2, COPB2, TAF15, IARS1, AP3B1, MINDY2, RPS24, PRELID2,
ARF4, SRP54, MON2, ZCCHC7, MBD5, CCNI, RPLP1, KDM3A, GARS1, RNMT, KPNB1, RPLP0, NOP58, S100A10, FDPS, RPS8, TXNRD1, ARID4B, TMEM263, ZNF292, DLG1, TAS2R14, RPL11, PDIA3, RIOK3,
RPS19, SETD5, COPB1, ANKRD12, BIRC6, ASH1L, RLF, GNAS, HM13, ZFAND3, DDX17, ARF1, RABGEF1, SLC25A36, P4HA1, MAP3K2, TAF1D, LCORL, SCD, JMJD1C, WASF2, RRBP1, PJA2, SUCO, TMEM41B

Gene set: ETC-206_HCT15
ETC-206 perturbation in HCT15 cell line (Tahoe Therapeutics)
